Organism: Homo sapiens
Source: BioGRID ORCS
Library: Human CRISPR Library v.1.1 (CRISPRn, knockout, Cas9)
Format: Pool, negative selection
Genes scored: 17995
Analysis: BAGEL
Hit criterion: Score.1 (Bayes Factor) > 0.0
Study: Behan FM (2019), PMID 30971826

Hits (1326):
ALG1L1P, HSPD1, RPS3, PSMD11, EIF1AX, RPA1, CKAP5, CDC27, KIF23, RPS15, RPL31, EFTUD2, PRPF38A, CDC23, ALG2, POLR3A, CDC16, DBR1, CARS1, RPL24, ARL2, THOC2, SRSF3, SRP54, SNRPG,
SNRPE, SMU1, SF3B5, SARS1, RRM1, RPS4X, RPS29, RPS28, RPS20, RPS14, RPS12, RPL5, RPL37A, RPL34, RPL30, RPL18A, RPL15, RPL13, RPL11, RGPD6, RAN, PSMA6, PSMA2, PRPF19, POLR2A,
PHB2, NPIPA5, MZT1, HNRNPK, HMGCS1, H2BC7, DTL, COPB1, CCT6A, BCL2L2-PABPN1, ACTR10, ABCE1, UBL5, TUBG1, AURKB, PSMC4, CDC7, SF3A3, VCP, SNRPD3, LRR1, CRNKL1, SF1, RPS18, H2BC3,
SF3B3, EEF1A1, H2BC15, ATP6V1A, SEC61A1, HINFP, ERH, CDK1, IGBP1, PLK1, SNU13, SF3B6, PAFAH1B1, DHDDS, NARS1, SNRPD1, YJU2, AARS1, TOP2A, UBA52, TINF2, SRSF2, FAU, MAT2A, RPL6,
COPB2, TRMT112, XAB2, DYNC1I2, YARS1, RPS8, IARS1, ATP6V0C, PRELID1, RPL10A, NEDD1, KAT8, LONP1, POLD1, PSMC6, DDX47, SNRPF, TUBGCP3, CLP1, VMP1, SNRPA1, HSPA9, PSMD6, PSMC3, TRNT1,
SPC25, DTYMK, PRELID3B, RHEB, RPL36, RPL8, MCM7, RPL3, ISCU, BUD31, PSMD2, RBMX, RPS19, ANAPC10, POLR2C, ANAPC1, RPA3, KIN, CCT3, POLR1F, RPS21, NAA50, CSE1L, NAPA, RANGAP1,
MAD2L1, SPC24, HSPE1, PHB1, TAF1, PCNA, SMC4, RPS7, PUF60, MED6, U2AF1, VPS25, CPSF3, PPP1R7, PSMC2, RPL27A, GPHRB, ATP6V1E1, NCBP2, TYMS, PSMA7, PSMB3, HAUS1, WDR33, PSMA5,
UBE2I, SPDL1, ESPL1, TUBA1B, RIOK2, C19orf53, PRPF31, POLR3B, TUBB, LARS1, RPL19, QARS1, PPP1R11, ATP6V1B2, RPAP1, PYROXD1, DDX11, DCTN3, RPL23, PSMA1, EIF3I, GTF2E2, POLR2F, TONSL, PKMYT1,
VPS28, GTPBP4, TCP1, GOSR2, TRAPPC3, NSF, YBX1, POLR2B, CHEK1, EIF3CL, YRDC, SNRNP35, RACGAP1, CTDP1, LSM2, GGPS1, RPS23, EIF2B4, BIRC5, MED14, UBIAD1, RARS1, BRF2, RPL21, GMPS,
SSU72, POMP, SUPT16H, LSM4, LSM7, RBM25, THOC5, UBTF, RPL7, SEH1L, KIF11, WDHD1, RPL26, RAD51, FAM86B1, PSMC5, BCAS2, PSMA3, NUP160, MED4, NUF2, TUBGCP4, RPS11, DDB1, PSMB4,
EIF4A3, SNRNP200, RNF113A, TIMM13, FBXO5, MAGOH, USP17L5, EIF1, RRN3, CHAF1B, CCT8, MCM2, MYC, CDT1, ABCB7, RBM17, EIF3A, RPS27A, SRSF1, ACTL6A, UPF2, ATP6V1H, ATP2A2, SLC4A7, HNRNPU,
TRIAP1, TXNL4A, H2AC14, PSMB5, URI1, EIF2S3, KIF18A, H3C13, CENPE, CDC45, SCFD1, GINS1, RPL22, RABGGTB, EEF2, EIF3C, KPNB1, BUD23, CIAO3, TRAPPC8, MED11, PSMB2, NUBP1, TUT1, WDR43,
EIF2B3, HAUS3, LCE1E, OGT, SNRPD2, SKA1, CHMP2A, PSMB1, SEC61G, VARS1, RPL35A, TSG101, SNW1, NFE2L2, CHAF1A, COPA, DUT, UROD, LSM5, H2BC9, INTS11, SACM1L, ARFRP1, SART3, SLU7,
SF3B2, AAMP, BRD4, SMG6, RPS16, COPZ1, SUPT6H, POLR2G, NPLOC4, CWC22, EIF3B, DARS1, POLR3F, SMARCA2, SNRPB, IMP3, SF3A1, PDAP1, SGO1, HAUS4, CDC5L, CNOT3, TUBGCP5, NRF1, RABGGTA,
NUDT21, RPL27, SMC1A, RIOK1, 729574, RPLP1, CTCF, SKA3, RPL18, PSMD13, DHFR, AQR, CCNK, DHX8, CDK7, ZC3H13, GTF3A, HAUS6, RPS5, ADSL, SRSF7, POLR2E, RUVBL2, RRM2, RPS15A,
PRIM1, MED28, POLR2L, TBCD, SAP18, POLR2H, LYRM4, RPL35, HNRNPL, ATP6V0D1, CCT2, RPS9, PFDN6, ZNG1C, ATP1A1, USP39, H2BC4, RPL4, U2SURP, PCYT1A, WDR82, UFD1, ELOB, PABPN1, COPS5,
CHMP6, HCFC1, PSMA4, RPL32, NUP93, DAD1, NCAPG2, SNRNP25, RBBP8, RPL23A, CDC123, EIF3F, SF3A2, FARSB, NIFK, PRPF8, SRBD1, CENPN, EXOSC6, SYS1, XRCC6, DDX3X, NUTF2, POLR1C, ARGLU1,
BRF1, UBA1, RTF2, ADSS2, ALG11, DNAJA3, CCT7, DYNC1H1, NOL8, VIRMA, EIF2B5, GTF2B, SNAPC1, CTNNBL1, TTC1, SF3B1, GBF1, GSPT1, ANKLE2, IPO13, ATP6V1D, HAUS5, SNAPC4, AURKA, PNN,
GPN2, HAUS7, RPL14, RPS24, PRAMEF6, TFIP11, PSMD3, EIF2B2, NKAP, POLE2, SF3B4, NOP58, DHX16, MTBP, PSMB7, DONSON, MCM3AP, EIF3D, PDRG1, RPS13, DCTN5, MAD2L2, NUP88, NCBP1, CCNA2,
RPL38, LUC7L3, TARS1, PAM16, EIF2S1, NUS1, EPRS1, USP5, MIS12, TTC27, CSNK1A1, SFPQ, POLR2D, CRCP, SRP19, PDCD7, RACK1, KARS1, ETF1, NEDD8, CDK4, MTOR, RSL24D1, GUK1, NCAPH2,
TUBGCP6, CDC73, PSMB6, INTS4, RPL17, IQCB1, NOP56, SIN3A, PRPF4, WARS1, BET1, NUP43, TUBA1C, PDCD6IP, CDC20, MED30, NPAT, POLR2I, MFN2, RPSA, GPN1, H2AC16, FARSA, NCAPD3, RPL13A,
SDE2, PSMF1, ISG20L2, CPSF4, RPS6, GARS1, CDC26, TARDBP, TRA2B, SKP1, ARF4, ARCN1, TRAPPC11, RPLP0, MIOS, RGPD2, HARS1, GRPEL1, NDC80, HJURP, MFAP1, COPE, SLC9B1, VPS18, RBBP6,
LSM3, PLK4, EIF5, RPLP2, XRCC5, ZRSR2, PMPCA, EIF6, THOC3, DDX20, RNGTT, DHX15, SMC3, H2AC15, ANAPC5, INCENP, NMD3, MED31, EIF4A1, SRF, GTF2A2, CDC6, RAC1, DDX54, NOP14,
WEE1, MEPCE, SYMPK, SPOUT1, TUBGCP2, COG8, DHX9, OPA1, CENPM, HNRNPA2B1, CTR9, SEC13, BMS1, RPTOR, MCM5, HTATSF1, MMS22L, SDAD1, POLE, PIK3R4, DPH3, PSMD1, RNPS1, SMNDC1, DDX56,
CDC37, BPTF, DCTN6, CUL3, ATR, NAA38, NUP205, CLNS1A, SNAPC3, CENPC, DDX18, MBD3L3, SBDS, EIF4G1, GPN3, GINS2, INTS8, ELP4, ORC6, TPX2, BANP, PPP1R2, AK6, GNL3, MDN1,
UTP25, EIF3M, PPAT, RNF20, TRAPPC1, THOC7, CAPZB, FIP1L1, RPL36A, UBE2H, PFDN2, BORA, ATP5F1A, COP1, LAMTOR3, MED21, SPAG5, GMNN, MAX, RAD1, UTP15, TP53RK, YKT6, TAF6, SSX2,
SUGT1, UPF1, CENPW, PPAN, RAD17, MAP2K4, RTF1, LAS1L, XRCC2, PSMG3, KRTAP5-6, HSP90B1, RBX1, GPKOW, ZPR1, PRAMEF5, CLSPN, NUP98, SMARCB1, MED22, GOLGA6A, CENPK, KRT8, GTF3C2, SRP68,
NUMA1, DHX37, AHCTF1, PPP3CB, ESF1, KNL1, TRAPPC5, NUDT4, CHCHD4, PGGT1B, PSMD7, TAFAZZIN, GGTLC2, GTF2E1, RPS2, ITGAV, RBMX2, LCE2A, POLA1, ATP5F1D, EXOSC9, SLC35B1, IARS2, CDCA5, PHF5A,
TRAPPC2, ZNF431, NDUFA11, ARPP19, PCBP2, TACC3, CFAP298, FCF1, H2AC6, DYNLL1, XRN2, RAD21, ALYREF, TSR1, SLBP, PGD, RPA2, TIPIN, ESS2, POLA2, NOB1, NAT10, ERCC2, ZCCHC9, DNAJC9,
HIKESHI, PISD, DENR, CMC2, DNAJC11, MVK, KRR1, EGR2, SENP6, HAUS2, NAPG, VPS50, TAF7, UBE2V1, IDI1, ZNG1A, PPIL4, DDX21, H2BC11, MED27, BRIX1, NRDE2, LCE1F, IFNA21, NPEPPS,
EIF5A, EIF2B1, UBE2S, EWSR1, SMC2, NAA10, RAP1B, YPEL5, HNRNPC, CCT5, LCE1A, EEF1B2, TEX10, PSMD12, GFPT1, ATF4, NOLC1, ACTR2, CPSF2, POTEI, RPAP2, CDC40, POLR1B, LCE2D, PDPK1,
PGAM4, GAK, NCAPH, PEX13, SNRNP70, RRP12, NUP214, SRCAP, FAM32A, UBB, GABPA, PRC1, BUD13, PPIL2, SKA2, RGPD4, MRTO4, SLC39A7, MCM4, DGCR8, U2AF2, SNRNP40, KRTAP9-4, PSMD14, ZNF207,
PPP4R2, H2BC5, LSM6, SPCS2, KDSR, SMARCA5, USP37, CT83, MTREX, DDX51, POLR3K, POLR2K, FAM91A1, RRAGC, SLC7A5, WDR70, VHL, ATP5F1C, GNL2, ZNF335, MED17, TPT1, UBE2C, PPP1R10, PRPF38B,
TIMELESS, USPL1, KRTAP5-10, UBE2D3, COG3, REV3L, ISCA2, BCCIP, MASTL, EXOSC7, WDR75, TFAM, ARHGAP11A, IL2RA, UBE2M, ATP6V1G1, POLD3, TTC19, MRPL48, PCF11, SRP9, CIAO1, ABCF1, LTV1, TOP1,
CRKL, DDX42, CDC42, RPL12, RMP64, SNAP23, CDK11A, MAK16, ZBTB17, UBAP1, GTF2A1, ZNF830, GOLT1B, HNRNPH1, INTS2, ATP5MF, CLPB, SBNO1, H2BC13, LCE2C, UQCRFS1, ATP6V1C1, RBM8A, H2AC12, MED9,
ABT1, ATP5F1B, LSG1, MED7, UQCRQ, HIBCH, PTPN23, EIF3G, COPS4, PELO, HMGCR, CIAO2B, DHX36, FNTB, CCNB1, CCDC174, MRPS31, HBS1L, POU2F1, SMG1, SHLD1, SGO2, EIF2S2, SON, PPP1R14B,
TICRR, NSMCE2, GTF2F1, ELP3, IL6ST, CHMP4B, RUVBL1, EGLN1, SSB, GPHRA, KCMF1, TOPBP1, PGAM1, CTU1, ANKMY2, ZBTB35, ADAR, BNIP3, LTO1, INTS9, PWP2, DLD, ARL1, CEP85, PREB,
TFRC, IPO11, RNF8, TMEM183A, INTS7, PNO1, HSPE1-MOB4, VTI1B, UNC50, GTF2F2, C6orf89, CDAN1, MCM10, TNPO3, THG1L, BOLA3, KIF14, EXOSC8, NHLRC2, HNF1B, SLC7A6OS, H2AC17, TAF5, MRPL45, CEP55,
ORC1, ATP6AP1, TBL3, RANBP2, TOMM40, TCOF1, BDP1, POP1, ANAPC11, TUBG2, UXS1, UTP20, ECT2, SS18L2, NSA2, MYH9, THOC1, NHP2, IDH3A, CLXN, PRPF18, RBM22, TELO2, RABL2A, AKIRIN2,
MRPS14, GNL3L, NAA15, ATP6V0B, FSAF1, HSPA5, ANAPC4, EXOSC3, WDR24, ATP5PO, RCL1, WNK1, DPPA3, RAE1, VDAC1, PDCL2, HNRNPA3, BANF1, SNF8, PES1, PDCD11, ETFRF1, SLC25A3, TRIM49D1, ALDOA,
BAZ1B, MRPS21, CLTC, GTF2H1, AP3S1, SDHC, WAC, UFM1, POLR3C, PPA1, PHAX, CCDC59, ELP1, DIP2B, CENPT, DYNLRB1, CDK12, NCOR1, PSMC1, XRN1, PRKACA, CRLS1, DDX10, CEP192, GAPDH,
COPS6, GOT2, USP8, ACTR1A, CNOT1, CD3D, IK, JTB, RICTOR, PRPF6, IREB2, NLE1, DNAJB6, H2AJ, RRP1, CSTF3, WDR46, CSNK2B, POLR3E, NPM1, TTK, LIN52, LCE2B, NDUFB3, EXOSC2,
DAP, EEF1G, WDR3, DDX59, MRPS10, NDUFS5, NRBP1, DHX38, NDUFAF2, MTRF1L, INTS3, THAP1, SURF6, IMMT, UQCR11, UBA2, DDX41, NOP10, DHFR2, NRDC, STAG2, LSM11, LIAS, TRRAP, OGDH,
FNTA, MED29, RRAGA, RSL1D1, SEC16A, FKBP1A, ZNF705D, RRP7A, TPR, SAFB, DDX46, ZNF85, EIF3E, NUP133, ZNF181, RPP14, OLA1, FCGR1BP, MAGEA2, VPS35, ELP6, H2BC8, LAMTOR2, ALG1, RBMXL1,
SPCS3, INTS1, PARL, KRTAP5-11, IL18, FERRY3, HSPA8, ZFX, HMGB3, STRAP, PALS1, ROPN1B, ZNF404, AP1G1, H3-4, VCL, SPANXA2, RAMAC, HAUS8, ZNF443, MCM6, CTDNEP1, CPAP, VBP1, SCAF1,
KRTAP4-11, SOX30, ASCC3, TOMM20, ZMAT2, GTF2H2, ICA1L, MVD, RPF1, H3C14, METAP2, DSN1, TOP3A, MATR3, RBM39, CDK9, MIS18A, PMPCB, GEMIN5, NONO, SNRPC, EAPP, STX5, SMG5, ACTG1,
TTF1, LRRC72, EIF1AY, RNF34, SCARF1, STIL, UGT1A5, DIMT1, RPL7L1, NOL6, ANAPC2, C1S, ELF2, NIP7, CLTA, PRB1, THRAP3, DKC1, UTP11, KANSL3, PRAME, CTAG1B, RAD52, UBE2NL, PDS5A,
FAM228A, ZNF407, UXT, UTP6, NUFIP1, KISS1, GML, COX7B, CACTIN, NOL9, PPP2R1A, HDAC3, EZH2, ACAP2, PRPF39, GPS1, RPL7A, NDOR1, CHD2, NCAPD2, BLTP3B, FBXW11, COX19, RGS13, TAAR1,
ZNF91, ZNF844, WNT6, MRPL41, LCE5A, DUXA, TBCA, UBXN4, YJU2B, CROCC, CKS2, ELP2, MIS18BP1, SRRT, CHKA, DNM2, GABARAP, SLCO1B7, SRP72, HMGA1, KLHL7, TERF1, CFAP47, FAM168A, CUEDC1,
SEC63, ADH5, H3C15, VPS16, KRTAP4-2, ITGA1, ISY1-RAB43, BNIP1, RRP9, TLK1, ZNF492, NDUFAF3, CACNG6, ATRIP, WDR25, ACTR6, YAE1, COPG1, ICE1, RNMT, WDR5, NOPCHAP1, RHOA, ING3, CLEC18B,
POM121C, ATP6V1F, SMC6, LIN28B, CPSF6, UTP18, PPP1CA, SNTA1, SETD5, HLTF, RAB11A, FECH, UBR4, UBE2L3, OXA1L, MLST8, TIPARP, SMS, STXBP3, ATP5MJ, ZCRB1, RFC4, ABCA6, CD9, RPL36AL,
SSRP1, BRD8, ATP6AP2, RAB18, YME1L1, COX6A1, POP5, PELP1, CENPI, FKBP5, WTAP, PPP1CB, PPP1R15B, TOMM22, TAMM41, NSFL1C, DDX27, MAPKAP1, AZIN1, NSL1, PRPF40A, NELFCD, KIF4A, PTP4A1, MRPL36,
TEX26, DDX24, IGF1R, DCTN2, CIMIP2A, NPY1R, MARS1, TRIM49, FBL, UQCRH, DENND1C, TTI1, YTHDC1, SRP14, NSRP1, NUBP2, DEFB104B, RAB7A, PIK3CA, URM1, COG2, KLB, GTF2I, CPAMD8, BTF3,
CNTNAP3B

Screen: Cell-essential genes in NCI-H1355
Genes with a Scaled Bayesian Factor (BF) greater than 0 were identified as fitness genes (hits) for this cell line in this CRISPR screen. The modified BAGEL analysis computed gene-level BFs by the sgRNAs by averaging them instead of summing them. A 5% FDR threshold was used.
Cells: NCI-H1355 (Lung Adenocarcinoma Cell Line)
Setup: Timecourse, 14 Days
Phenotype: cell proliferation
